Gene list: CYP1B1
Organism: Homo sapiens
Source: Harmonizome dataset LINCS L1000 CMAP CRISPR Knockout Consensus Signatures
Set type: gene perturbation
Association: gene-gene associations by differential expression of gene A following perturbation of gene B
Measurement: gene expression by L1000 assay
cytochrome P450, family 1, subfamily B, polypeptide 1. This gene encodes a member of the cytochrome P450 superfamily of enzymes. The cytochrome P450 proteins are monooxygenases which catalyze many reactions involved in drug metabolism and synthesis of cholesterol, steroids and other lipids. The enzyme encoded by this gene localizes to the endoplasmic reticulum and metabolizes procarcinogens such as polycyclic aromatic hydrocarbons and 17beta-estradiol. Mutations in this gene have been associated with primary congenital glaucoma; therefore it is thought that the enzyme also metabolizes a signaling molecule involved in eye development, possibly a steroid. [provided by RefSeq, Jul 2008] (NCBI Entrez Gene Database, 1545)
Link: https://ncbi.nlm.nih.gov/gene/1545

Increased expression (249):
MEF2C CXCL10 GSTA1 OXTR DNAJA3 XIC MECOM TLR4 SLIT2 IFI44L TCF4 GBP1 CXCL11 DAPK1 PHACTR2 SCGB1D2 MN1 CDC42EP3 PAK1 TFEC GOLM1 GAB2 CLIC5 CTSZ ST6GALNAC5
RNASE1 MMP2 NECTIN3 PEA15 GNAO1 VSIG4 WT1 PTGIS EXT1 SFTPB KIF5B HPGD PCK1 ETS2 CDH11 TWIST1 MAGEA3 MAP7 COL4A3 ZBED2 AHCYL1 SPRY1 RGL1 CLEC2B EIF4G3
SCGB2A2 FAM3C FADD ZFPM2 GNAS GBA1LP PLCB4 ABAT EIF4G1 GASK1B CXCL9 BTBD3 FLRT3 FRS2 HMGCS2 UTRN TRIO AHR FBN1 GIMAP6 FIS1 STUB1 MFAP5 BST2 COL8A1
VEGFC ALDH3A2 ACADVL FOLR1 NBPF10 CERS2 SOX4 SLC38A1 TLE4 DUSP4 MS4A4A GPI CCDC86 CXCR4 CYBRD1 INTS3 TYMS PLAGL1 CBX1 KCTD12 NEAT1 FHL1 PON3 NKX2-1 NPR3
EFNB2 RBPJ MET LAPTM4B PDGFC PAM SCARB2 BMP2 LRP5 CSNK1A1 INPPL1 AUTS2 CCND2 ADGRF5 GBP2 SAMSN1 CANT1 PDGFD RB1 ENC1 RSF1 TNS3 MERTK F2RL1 MSL1
EDNRB ALG8 SFTPA2 ADCY9 TMEM176B SNRPB LRPAP1 CD14 ACOT9 KCNN3 GATA6 CRP ABCA6 BCHE ADAM10 KDR AREG ARHGEF12 EIF4H SGCE ADH1B C1QA FSTL3 RAB14 SOX17
NFKBIE ZEB2 KRT7 DYNLL1 GPX3 ZSCAN31 MPRIP ABCB1 CPE LRRC17 RBMS3 NFATC3 FAM30A FCGR2B GLS RGS5 TIMP3 AAMDC KMT5B RBM23 SIRPA DACH1 HIPK3 KCTD14 NIT1
RAPGEF4 TMEM147 FOCAD PYCR1 FBN2 PLXNB2 CYP2C8 PFKM EREG B4GALT5 ID2 SPON1 DTX4 CSF1R APOA1 LY6E EHD3 ITGBL1 CEP55 SCGB2A1 CAVIN2 ALDH1A2 NELL1 STIP1 NDUFAF3
GARS1 CAMKK2 DNAJA1 SRSF1 POLR2L ADGRL2 SHANK2 ZNF22 SERPINB8 IDO1 ARAP1 ACSL4 TMEM230 PLAGL2 LMAN1 ARHGAP29 BRD2 LGSN ALDOB FLI1 ADIPOR2 ARHGEF3 CDR2L HSD17B2 SNTB1
CCL4 F2R SOX11 TLN1 BRD4 PEG10 AP1S2 GUSBP3 DCAF10 NNT C9 DGLUCY LDOC1 RBFOX2 SETD5 CYC1 IGF1 CD70 SFTPC TFF3 TPSAB1 PBX1 CD200 PUM1

Decreased expression (250):
CSTA, RPS4Y1, LTF, S100P, LSM5, AQP3, S100A7, LCN2, CXCL8, LYZ, TUBB2A, CHP1, EIF5A, CEMIP, LXN, S100A8, CDH1, F3, MMP7, SERPINA3, IKBKE, TRIM29, SERPINF1, CYP1B1, TXNDC9,
TFRC, CRYBG1, CHI3L2, SLC5A6, STEAP1, ZIC1, AEBP1, MCAM, CXCL5, CDH3, PI3, PTGES, MSMB, FCGBP, SERINC5, RGS10, ZHX2, RARRES1, WFDC1, NIBAN1, RNASET2, CALML5, GPM6B, ALDH5A1, CETN2,
COCH, TCF7, PPP1R2, GPX2, RELB, ZNF185, TACSTD2, KRT19, LY6D, FABP7, MMP9, LITAF, HNRNPL, KRT13, KRT15, CXCL1, NRIP3, CD3D, ISG20, PDZK1IP1, BIK, ROBO1, C1orf54, PLK1, S100A10,
GABRP, COL6A2, NEFH, SPON2, KDM5D, DAXX, KYNU, SLC22A4, THBD, RUBCNL, BCAS2, ADI1, QPCT, WWOX, NUDT4, MAN1C1, FRZB, OCRL, NSDHL, LTB, CMPK1, H1-2, VAMP8, DENND2D, H2AC6,
COL6A3, UCP2, PTGDS, CEP15, ATP6V0E2, CCL20, KRT5, SCUBE2, OLFM4, BCAS3, IL2RG, S100B, SAT1, OSBPL8, NELL2, SLC4A1, CYBA, ENOPH1, SORD, CAMK2N1, LCK, IFITM1, APOC2, MLF1, TGFA,
KLK6, ACP3, BAMBI, TRIB2, NMB, PHLDA2, PAMR1, LGALS13, ENO2, MUC5B, HSPA2, IL1RN, SH3YL1, PKP1, RNH1, PPP1R3C, POLR1D, TMEM45A, COL9A3, KLRB1, CD3E, SORBS1, ABCG2, PPP2R3C, SCD,
HOMER2, MYO1C, TFDP2, TGFBI, PYCARD, C1S, MME, SPIB, NUTF2, POLE2, POLE3, PDZD8, SLC7A5, TOB1, UBE2E3, PLBD1, SNCAIP, TARP, DHDDS, IFT52, SPOCK2, CNN1, DDIT4, CALML3, FGFR3,
LRP4, GPRC5A, OAT, DIP2C, JARID2, COXFA4L2, TMEM158, FOXC1, TRMT2B, PLOD2, FAIM, SDC1, HPRT1, TSNAX, COX7A1, XPO7, CRISPLD2, DCUN1D1, GALC, ORC4, COL18A1, NDN, CD7, POLB, MYBL2,
NANOG, SLC6A8, TMEM14B, PITPNC1, IFI6, CIB1, DCT, DLK1, TCL1A, SRGN, R3HDM4, SPRR3, STC1, LEF1, RAMP1, TNFAIP3, GPRASP1, BCL2A1, TBC1D15, PRUNE2, S100A11, CHFR, ACTG2, BIRC3, MT1X,
PPP3R1, EIF2S3, OFD1, STEAP3, VWA5A, TCN1, HELLS, CTSH, TWF1, TEAD4, MXRA8, DLG5, MMP12, DNMT3B, SLC4A4, NPAS2, TIMP4, ITGAV, KDSR, PLLP, ARHGAP15, NLRP2, SKIC8, GREB1, AHSP
